Organism: Homo sapiens
Source: Enrichr library LINCS L1000 Chem Pert
Set type: genes differentially expressed after treatment with a drug or compound
Resource: https://clue.io/

Up-regulated or higher (109):
ACTG1, ACTN2, ADCYAP1, ADH5, AK2, AKR1C2, ANP32A, APOE, ARHGAP35, ARID5B, ASB6, ASCC3, ASF1B, ASRGL1, ATP11A, ATP8A1, AVIL, BAP1, BCL6, BCLAF1, BHLHE40, BUB1, C11orf71, C2CD5, C5,
CACNG4, CALM1, CAPN10, CCDC144A, CCDC59, CCL25, CCL5, CDC14B, CDHR1, CEBPD, CEP72, CFH, CFHR4, CNTN1, COQ8A, CPED1, CRAT, CROCC, CRY2, CTBP2, CTRB2, DCAF10, DKK3, DLEC1, DNAH3,
DNMT3L, DPM2, DPYD, DPYSL3, EDEM3, EHMT1, EN1, ENSA, EPHA3, EPOR, ERLIN1, ETV2, FBXL12, FIS1, GAPDH, GDI2, GRID2, GTSE1, HAVCR1, HAX1, HBB, HEY1, HHEX, HSD17B11, HTR5A,
IL22RA1, ITGB3BP, LILRB3, LPCAT4, MAP2K5, MIA2, MVB12B, NR0B1, NR0B2, PAX8, PKP3, PLS1, PPFIBP2, PPIL2, PRCP, PRKAG2, PROM1, PTPN22, REX1BD, RPA2, SLC27A3, SPACA9, ST8SIA3, STX1A, TCERG1,
TCF12, TMEM156, TRIM13, UBQLN2, UCP3, VPS28, ZWILCH, ZWINT, ZXDB

Down-regulated or lower (36):
- ABCF1 (ATP binding cassette subfamily F member 1)
- AMDHD2 (amidohydrolase domain containing 2)
- AP1S1 (adaptor related protein complex 1 subunit sigma 1)
- ATP2B2 (ATPase plasma membrane Ca2+ transporting 2)
- BTD (biotinidase)
- CASP3 (caspase 3)
- CDC16 (cell division cycle 16)
- CLK2 (CDC like kinase 2)
- COL6A1 (collagen type VI alpha 1 chain)
- CPOX (coproporphyrinogen oxidase)
- CXCL2 (C-X-C motif chemokine ligand 2)
- CYP1A1 (cytochrome P450 family 1 subfamily A member 1)
- DAXX (death domain associated protein)
- DPP6 (dipeptidyl peptidase like 6)
- EED (embryonic ectoderm development)
- EML3 (EMAP like 3)
- FGF14 (fibroblast growth factor 14)
- FKBP4 (FKBP prolyl isomerase 4)
- GP2 (glycoprotein 2)
- GTF2E2 (general transcription factor IIE subunit 2)
- HADHA (hydroxyacyl-CoA dehydrogenase trifunctional multienzyme complex subunit alpha)
- HUNK (hormonally up-regulated Neu-associated kinase)
- HUS1 (HUS1 checkpoint clamp component)
- IMPG1 (interphotoreceptor matrix proteoglycan 1)
- IPO7 (importin 7)
- LAX1 (lymphocyte transmembrane adaptor 1)
- MPP3 (MAGUK p55 scaffold protein 3)
- PHKA1 (phosphorylase kinase regulatory subunit alpha 1)
- PRDM2 (PR/SET domain 2)
- PRR15L (proline rich 15 like)
- PSMD10 (proteasome 26S subunit, non-ATPase 10)
- RXYLT1 (ribitol xylosyltransferase 1)
- SKIC2 (SKI2 subunit of superkiller complex)
- SLC26A1 (solute carrier family 26 member 1)
- SNX11 (sorting nexin 11)
- VIPAS39 (VPS33B interacting protein, apical-basolateral polarity regulator, spe-39 homolog)

Set: CPC006 HCT116 6H-tyrphostin ag 1478-56.78
